Gene set: LJP008 A549 24H-GSK-461364-0.12
Species: Homo sapiens
Database: Enrichr library LINCS L1000 Chem Pert
Set type: genes differentially expressed after treatment with a drug or compound
Resource: https://clue.io/

Up-regulated or higher (15):
AURKA CLC DUSP1 EPCAM IER5 MT1F MT1G NT5E PAWR PHLDA1 SPINT1 TCL1A VAMP8 VEGFA ZNF91

Down-regulated or lower (26):
- AKR1C3 (aldo-keto reductase family 1 member C3)
- CCNF (cyclin F)
- CDCA4 (cell division cycle associated 4)
- CDK1 (cyclin dependent kinase 1)
- CPD (carboxypeptidase D)
- CYCS (cytochrome c, somatic)
- DEPP1 (DEPP autophagy regulator 1)
- HES1 (hes family bHLH transcription factor 1)
- IGFBP5 (insulin like growth factor binding protein 5)
- IMPA2 (inositol monophosphatase 2)
- KCNE4 (potassium voltage-gated channel subfamily E regulatory subunit 4)
- MAGED1 (MAGE family member D1)
- MAP2K6 (mitogen-activated protein kinase kinase 6)
- MAT2B (methionine adenosyltransferase 2 non-catalytic beta subunit)
- MDFIC (MyoD family inhibitor domain containing)
- NREP (neuronal regeneration related protein)
- RBBP4 (RB binding protein 4, chromatin remodeling factor)
- RRM2 (ribonucleotide reductase regulatory subunit M2)
- SLC16A4 (solute carrier family 16 member 4)
- SMAD1 (SMAD family member 1)
- SNAP25 (synaptosome associated protein 25)
- STMN2 (stathmin 2)
- TMEM176B (transmembrane protein 176B)
- TOP2A (DNA topoisomerase II alpha)
- UBE2C (ubiquitin conjugating enzyme E2 C)
- UCP2 (uncoupling protein 2)
